Set: LJP007 MCF7 24H-dinaciclib-0.12
Species: Homo sapiens
Database: Enrichr library LINCS L1000 Chem Pert
Set type: genes differentially expressed after treatment with a drug or compound
Resource: https://clue.io/

Up-regulated or higher (166):
VCL, ADCY7, VCAN, FBLN1, GPX3, CEACAM1, SPARC, SPINK2, SPINT2, TFPI2, IFITM1, TSPAN4, PON2, MT1G, P2RY14, SORD, FOSB, SERPINB1, CXADR, OPHN1, FBN1, NDUFB2, SSR4, CAVIN2, DUSP1,
IDO1, FSTL1, BSCL2, FAM149A, CAVIN1, FOLR1, TMSB15A, TM7SF2, EGR1, ADD3, CD302, MT1F, SAP18, COL11A1, PSPH, CAV2, AXL, ALDH5A1, MALL, POLR2E, GNS, ESR2, CFD, GPM6A, COTL1,
NDN, SDCBP, ECM1, LAMP3, METRN, COL5A2, CHRDL1, CLEC2B, MT1M, MAOA, EPCAM, IL6ST, NTS, IFITM2, GALNT12, FTH1, SCD5, CYB5A, PLS3, ISYNA1, RGS1, GSTM3, SCARB1, LAPTM4B, MSN,
IFI6, DCXR, ALDH2, IFT57, AGTR1, HSD17B4, QDPR, RABAC1, ANXA1, TGFA, EHBP1, FN1, NLRP2, G0S2, CDK2AP1, SEL1L3, CD81, BBLN, MT1E, SERPING1, CD47, PFKM, ASPN, GPX1, ADH1B,
AKAP7, MRPL23, MFAP5, EMP1, EIF5A, ADIPOQ, STC1, ZMYM2, FABP4, C1QTNF3, IGFBP7, ITGB5, PRKAR2B, TPM2, ENO1, MEIS2, ALDH1A3, AHCYL1, BAG1, CKB, DKK3, CTSB, TAF10, DBN1, PDK4,
UQCR11, HLA-DQA1, LHFPL6, PHLDA2, HMGA1, LYN, GSTP1, AK2, ADK, DDAH1, ISG15, TIMP3, SEMA3A, EPHX1, HCAR3, CCN2, PTGS1, CPM, GSN, ALDOA, TKTL1, LRBA, DNPH1, CD36, POLR2L,
IFITM3, LPL, CYBRD1, EIF1AY, SRPX, EREG, ATP2C1, COL18A1, CILP, FOS, RSAD2, AKR1B1, SSR3, RPS4Y1, STOM, NMU

Down-regulated or lower (156):
ABCF3, ABL1, ADGRG2, ALDH3B2, ASXL1, ATMIN, ATP1B1, AURKA, AUTS2, BAG3, BAMBI, BLCAP, BOLA1, BPHL, C2CD5, CA12, CALML3, CANT1, CCNA2, CCNF, CDC42EP4, CDCA4, CDK1, CDK7, CDKN1B,
CEBPB, CENPA, CEP57, CGRRF1, CHORDC1, COL16A1, CREBBP, CSNK1D, CSTF1, CX3CR1, CXCL14, DBF4, DHRS2, DICER1, DLK1, DNAJB1, EAPP, EED, ELAVL1, EMP2, EPHA3, ESR1, FOXJ3, GATA3, GCH1,
GEMIN4, GLOD4, GPSM2, H2AX, HNRNPA1, HSPA1A, HSPA6, HSPA8, IDI1, IER5, IGF1R, IGFBP4, IGFBP5, IGL, IMP3, JCHAIN, JMJD6, KEAP1, KPNA2, LIPT1, LTF, MARCKS, MATN2, MAVS, MB,
MED17, METTL18, MGAT2, MGP, MIS12, MREG, MRFAP1L1, NCOA3, NDC80, NEAT1, NET1, NGDN, NOL11, NOP56, NR2F2, NSG1, NUP62, NXF1, NXT1, PACSIN3, PARP2, PATZ1, PCNA, PDLIM1, PHF20,
PIGC, PIK3R1, PKIA, PLK1, PLPP3, POLE2, PPFIBP2, PRP4K, PTRH2, PTX3, RBM39, RFC4, RNMT, RNPS1, RPL36AL, RPP38, RRS1, S100P, SEC24B, SERPINB5, SFN, SLC19A2, SLC38A1, SLC38A2, SMG8,
SNRPB, SNX5, SORL1, SOX4, SPDEF, SPINK1, SPRY2, SUV39H1, TACSTD2, TASOR2, TBP, TIMM9, TNPO1, TOB1, TOB2, TPBG, TRIM29, TSKU, TSPYL5, TUBB2A, TUBD1, TXLNA, UBE2C, USP7, VCPKMT,
WDR37, XBP1, YWHAE, ZFP36L2, ZHX2, ZIC1
